Gene set: Genes Down-Regulated In Expression In 12 Wk R6/2 HD Mice (Set1) GSE9803
Species: Homo sapiens
Database: Enrichr library HDSigDB Human 2021
Study: GSE9803
Set type: gene signatures collected for Huntington's disease research
Resource: https://www.hdinhd.org/

Genes (1792):
UBN2, DOK3, SLC24A4, KIAA1549L, CA12, CACNA2D3, CEACAM21, KCNQ3, DYNLL1, SRF, MKRN4P, RAMP1, PCSK5, RGS4, SLC13A3, PIWIL2, IFT27, ZMYM3, PTGES3L, SDK2, CAMK2B, TYRO3, CRACDL, ZMIZ1, PROM1,
GPR6, ESCO1, SH2D5, INTS13, PTN, FCGR2C, POSTN, ENHO, SKIL, LRRK2, MOXD1, TUBB3, CDHR1, FAM78A, KCNA1, C1QL3, CYTIP, MINAR2, RGS20, SLC17A9, PUS7L, DESI1, UBE2B, ANKRD63, ACVRL1,
CPD, DBX2, PSD4, ITGAX, IGFBP4, ILRUN, PRSS23, EFNB3, NIP7, FGFRL1, TTC39B, KLF13, RAB26, NRSN1, MT1X, WWC1, KCNIP3, SYNDIG1L, PRKCZ, LPGAT1, MALAT1, ATF6, ZBTB18, NKD2, USP2,
KIRREL3, SLC9A5, LAMP5, SH3BGRL3, TMEM191B, MYRIP, SORCS2, ABCB1, SFTPC, TLE1, PLXNA2, IER5, DAB1, RAI1, RABGAP1L, LMNA, CNR1, ARAF, NPAS4, PALM, SLC22A8, FHIP1B, MINK1, GNB2, ZNF354A,
EMC3, SPRY2, TAGLN, XPR1, MSMO1, GGT6, CCDC134, DRD2, FBXO41, FCGR2A, FBXL19, SMG5, CKB, CYP46A1, ICAM5, PRPF40B, SLC6A6, SBK1, P3H3, TSBP1, YWHAZ, PTTG1IP, SPEG, LYNX1, CHSY3,
ST6GAL2, ADGRB1, SLC6A8, DNM2, ANKRD11, RPH3A, WNT8B, NOMO1, SIK3, IRAK1, LXN, B4GALNT1, RRP7BP, MDGA2, AFF3, PSG4, NOCT, SLC1A2, HTR1D, DLGAP2, TUBB2A, CAMK2N1, HBA2, TMEM116, PDE1B,
TNNT1, KIAA1671, ELOVL1, LCORL, SAP25, HS3ST4, CHGA, LYPD6, PLEKHA5, YIPF1, TNNC1, KCNA2, MAPK8IP1, SMARCD1, PTMS, GLUL, ALCAM, SH3GL3, DHCR24, FEZF2, DOCK4, TSPAN5, CADM3, EPOP, LIN7B,
ID4, PWWP2B, ASPNAT, NRARP, LRTM2, IGHG1, MRTFB, IRF8, LINGO1, TIAM1, BTG2, ANKRD35, PPP1CA, KCNK9, HVCN1, SEPTIN5, CACNG1, VAT1L, IAH1, SLC25A3, RAB40A, ARRB1, IGF1, DROSHA, FSTL1,
ACY1, IGHG4, ACVR1, MGAT5B, TTYH1, SYN2, MYH7, QKI, ARC, PDE2A, AHDC1, CBX6, P4HA1, ICE1, CSDC2, ATP2B2, PRXL2B, TBL1XR1, PITPNM3, MCTS1, SEMA5A, GPAM, FRG1, RRP7A, GPD1,
USP28, HKDC1, ARF3, CXCL12, RXRB, DRC12, GASK1B, INHBA, ACAA1, WIPI1, DDIT4L, PNP, PTK6, POLB, SSTR2, SREBF2, ACKR2, GIT1, TACC1, B4GALT6, PSG8, FGB, NSD3, PSG6, CDK5RAP3,
PLP1, WNT7A, NWD2, GRIN2B, INSRR, LDLRAD4, RIMS1, SH3TC1, TPM1, SYT2, ALDH1L1, ARHGAP10, MTM1, PLCH2, MSRA, TMOD1, ALDOC, SDC3, PRKD1, SYT17, GSG1L, SSTR4, CSNK2A3, MLPH, ORC1,
SCUBE3, CELF2, SEZ6, RGCC, CALN1, RPSA2, STX1B, RREB1, ASRGL1, SCARA3, OSBPL8, TUBGCP5, WNT9A, PXMP4, CAMKK1, RASGEF1B, IGBP1, MEGF11, FLNB, RAD52, CDH4, CA4, RASL11B, PGBD5, NPL,
GRIN1, KREMEN1, CTXN1, USP43, CNTF, EGR3, GSK3B, PPP2R2C, CRLF2, GPR26, CHID1, CMTR1, ZSWIM5, SV2B, PCDHAC1, CIT, TRAK1, MYO5A, PPP1R37, RPSA, CDC42EP3, KCND2, ZMYND8, ERBB2, FAM43A,
GSTM1, SLC40A1, HIVEP2, TPCN1, RAB27B, SHB, HMGB3, NFX1, KCNJ6, DRD1, RTN4, HPN, MPRIP, PRIMA1, IGFBP5, BDNF, SHF, FAM110D, GPX6, ARAP2, PHYHIP, DACT2, SLC4A11, LITAF, HLA-DMA,
GRM5, FBF1, EGFL7, ADORA1, ACVR1C, LRRTM1, PSD, CD276, SST, STAC3, COA5, PRADC1, ELMO2, GIPC2, NECAB3, EFNA3, KIAA0232, NOMO3, NTSR2, GSTA1, TNS2, PITPNM2, STK32C, ADORA2A, THSD7A,
CACNG3, SLC22A3, RMND5B, PTPN5, TMEFF2, TLE6, TNFRSF25, KITLG, ITPR1, GRM1, WIPF3, FCGR2B, HDAC5, TMEM38A, DIAPH2, CACNA1H, RARB, MBNL2, LNX1, ACBD4, PIRT, LCE3C, SEMA4A, BAIAP2, PDE10A,
SPINT1, SBNO1, COL19A1, HDAC11, ADCY5, PPT1, SCN8A, SLC17A7, TRPC6, FJX1, NUPR2, CRTC1, TMEM256, PIPOX, SH3BGRL2, HAPLN1, RNF207, VKORC1L1, BANK1, INPPL1, EXTL1, RPS6KA2, AGPAT1, ACRBP, CSNK1G2,
RTKN, ZNF385B, TUBA4A, AVPI1, EGR4, PDLIM7, RANBP2, DLGAP4, CASQ2, GRM3, ARPP19, PDP1, EIPR1, PDCD5, PRKCG, SFXN3, KDM5D, SMAD7, LGI4, MYO1B, HPCA, MAP6D1, CACNG2, ELOVL2, FABP5P3,
ROCK2, AKT2, COL4A2, SYNRG, SH3RF3, TFRC, DIO2, CFAP300, PADI2, TLCD4, ABCC12, GRIA4, LCAT, KIF21B, MYH14, PLCXD3, DDX42, WDR54, ANK3, PLK5, GATAD1, ZDHHC6, IGSF9, CLPTM1, ROR1,
CSPG5, MAP3K5, TBC1D10C, GSDMA, LIMK1, CORO2B, PTCH1, R3HDM1, GCNT2, PHACTR3, LRRTM2, MYBL2, TLK1, FGFR3, SERPINB1, SYCP2, PLXDC1, NMT2, VPS33A, BCORL1, BORA, STRBP, LHX2, PRKCI, SGTB,
LHX6, ITPKA, OPRK1, MSANTD3-TMEFF1, RTN4RL2, PPP1R12B, TOMM70, YPEL2, AGBL5, NDUFB11, RGS7BP, AMZ1, KCNS2, MOBP, ASPA, PPTC7, ADAMTS2, TMEM158, EGFL8, ALDH1A3, TTC3, GP1BB, CLSPN, DAB2IP, BRDT,
FST, CYLD, DLX6-AS1, NDFIP2, NAPA, CACNG4, CCNYL2, CEACAM5, DOC2A, MGLL, PITPNC1, TRIM9, DAAM1, ZDHHC12, RARRES2, CDH13, ZFPM1, SCMH1, RGS14, ZDHHC18, DNAJC8, IL17RC, ARHGAP32, PRODH, SNN,
COCH, SEMA5B, MYH6, PPARGC1B, DPYSL2, CAMK1D, CGREF1, FSCN1, ELMO1, PDZRN3, PDE7B, DUSP12, PPP2R2D, IGHG3, FADS2, C2CD5, ADRA2B, PPP3R1, PTK2B, SIPA1L3, CDC40, IQGAP2, FAM184B, NAT8B, ERC2,
ADGRA2, PHACTR1, TARS3, PSIP1, PAMR1, ATXN2, WSB2, CYP21A2, DAAM2, SCN7A, GNL1, SHISA7, HLF, SMPD4, KLF16, LCE3A, PITPNB, CHRM1, SACS, CORO2A, STMN4, TRAF5, KCNB1, GPR83, CCDC74B,
C8orf44-SGK3, LINGO3, PRKG2, ACKR4, AKT3, NBEA, ZEB2, UBE2G2, POU3F1, MATK, GALNT18, TTLL7, GGA2, RYR2, SYNPO2, PSG1, OVGP1, CXCL14, KCTD16, PLK2, TAFA1, DGLUCY, AMY1B, TSPAN2, NPTX2,
N4BP3, ZEB1, MYT1L, ZBTB4, CSRNP3, THRA, RAB40C, KDM3A, AMPD3, UGT8, ASIC1, UBE2QL1, CACNB3, FABP5, GNL2, TBC1D9B, LCA5L, ZGLP1, USF2, KCNIP2, BCL11B, RUNX1T1, ODF2, RSPO1, HEBP1,
TIAM2, EDARADD, NPTX1, CYFIP2, KCNA6, RIMS2, CACNA1G, SGSM2, HEY1, FBLIM1, ASH1L, ATP2A2, SHC3, ZFP91, TSPAN9, PMP22, FOXP1, DDB2, ANKRD13B, IGSF8, MARK2, ENG, OPCML, MMD2, LRRC4,
PAPSS2, PCLO, SLC4A4, AKAP8L, CA2, KCNK2, ABCC10, TRIO, IGSF21, CHRDL1, TTLL11, ADD2, TMEM109, MPPED1, GSTA5, UNC13A, GMPR, MXD1, SHISA9, NFATC2, DTNB, FBXO32, LMNTD2, ABCA3, RRAS,
TMPRSS6, ATP11B, MAP4, MRAS, HOMER1, LYNX1-SLURP2, GRIN2C, CYP2A7, WDR33, GFOD1, RAB15, AIFM3, PPP1R9A, AXIN2, CRYM, DOCK3, SMAD3, OTUD7A, BSN, GAMT, ACLY, FDFT1, MTG2, TSLIG3C, ZMAT4,
ZNF703, MFAP3L, CCNI, FARP2, KALRN, CHIA, TMEM201, RANBP3L, TNFRSF19, DPY19L3, RGS11, RILP, ACAT2, SOX9, LGI2, DCTPP1, PPP1R1A, EPOR, ATL2, BCR, ZNF644, ID2, RPRML, MN1, FIG4,
PRSS56, STAU2, LIN7A, POLG, DIRAS2, LST1, ACTA1, SHANK3, AUTS2, OXCT1, LIME1, ALAS2, PCMTD1, REEP1, SGK3, AJAP1, NECAB2, STOX2, ASIC2, ZFYVE28, PLEKHG4, LIPG, SMURF1, IGKC, PPP2R2A,
TAF10, KDM4B, NCKAP1, AMY2A, ASPHD2, HK3, TTYH3, CEACAM1, RNF144A, NAPB, CABP7, GFM2, MYH10, SYNPR, ITGA4, FLT1, UMAD1, JPH4, IL33, SEC14L1, SLC68A1, EGR1, NCKAP1L, BAZ1A, RBFOX1,
NEDD4L, ID3, REM2, ST8SIA3, KCNAB1, ZNF142, LIMCH1, SLC25A37, HRK, SRCIN1, ZNF367, SYT1, EGR2, BOLA2B, GNAO1, MYO3B, RAP1GAP2, RASGRP1, IDO1, DGKZ, RYR1, PCP4, TAF4, MKNK2, SLC16A6,
MXRA8, PANTR1, RASD1, FGF11, KIF3C, RGS9, OCRL, FN3K, AP1AR, FAM151A, TIMP4, BRWD1, ARPP21, LRCH4, GAREM1, IER5L, PHEX, DCLK3, SPOCK3, CCDC85B, MSL1, HS3ST2, CHRNG, CAMK2A, RCAN2,
EZH2, CABP1, KIAA1217, NAXD, NSMF, INSIG1, NR1D1, TEX48, FAM131B, SRM, NRN1L, PREX1, ALOX15B, PCSK2, FAM20A, CDC25B, CAMKK2, NRXN3, TPST1, IKZF4, TTC8, PLXND1, PER1, WWP1, TBCE,
FNBP1, LDLR, KLHL2, MFGE8, BBS2, PDXK, CHRNA4, MMP9, EYA3, KLK5, SYNM, GLCE, FAM53B, GPM6B, PDE8A, CHGB, GPCPD1, SMARCD3, FCHO1, LYL1, BRMS1, CHST1, EFHD1, ANO8, IQSEC1,
MPPE1, CEMIP, CLCN1, SOCS2, NUCB2, SDHA, ATP2B1, TBC1D30, HACD2, KIAA0930, ADAM11, CCDC28B, OXGR1, CAMK1G, VRK1, SPMAP2, SPON1, TSPOAP1, YPEL1, ASIC4, PCP4L1, DBP, RASL10A, PTPRT, AP1S1,
ITGA9, EPYC, NTRK3, KDM5C, LRP4, UBTF, FHIP2B, INSL5, PSG7, RIN1, NUPR1, SCARB1, GRIA3, SYNE4, PKIG, STARD10, TBC1D8, CACNG6, DNASE1L2, HRAS, THRSP, NETO1, SERTAD1, CDKN1A, CCNO,
GPR153, FOXO1, WDR37, ADCY2, DPF1, SDR39U1, TTC7A, NTNG2, OPN3, HMGN2, DIPK1A, RRAGD, ZMIZ2, FBXL16, TMEM100, TRIL, ZFAND2B, SHROOM2, NUMBL, DTNA, CHST11, EPB41, RNF157, CEACAM7, ADRA2C,
POFUT4, ADAM12, DKK3, FHIT, MCAM, TRANK1, VPS37B, MAP3K12, CYP21A1P, SGPP2, DDX12P, KATNAL2, SLC35D3, GNB5, MEG3, TLE5, CST6, STARD4, ZNF354B, NAV2, HTRA1, PELI2, GPR155, EPHA8, WAC,
ROBO3, RASGEF1A, ZSWIM6, CRH, TTPA, TMEM44, ZNF804A, CROCC, FSTL3, NPY, RHBDL3, RSPH10B2, ELAPOR1, MCOLN1, ADRB1, CCNJL, IGBP1C, C1QTNF4, MBTD1, CPNE9, MOGAT2, PACS1, SCRN1, DOK5, NXPH3,
ABI1, CEP128, PRKCE, MOSPD3, ENC1, MTCL1, KCNK3, NPTXR, NOS1, MBD3L1, SEC14L2, JMJD7-PLA2G4B, PRRT1, SLMAP, SORBS2, STC1, PTPRVP, ITGA5, CENPW, CCDC88C, PRMT8, ARG2, SLX4IP, TUBB2B, FLRT1,
CERS1, TCF25, PTP4A2, AGFG2, ADGRB2, KCNJ4, RANGRF, YBX3, CDH9, PLXNC1, FAM20C, IVNS1ABP, CCDC24, APCDD1, PLEKHG5, AMIGO1, PMPCA, MKRN1, RETN, LRRN2, RGS10, IGHG2, FBXW7, CPPED1, TRIM46,
FGF3, SH3PXD2A, FAM110B, SYMPK, SBSN, GBF1, RPS6KA4, TENM4, STX3, SINHCAF, ADCYAP1, FXYD5, AQP4, FOXG1, KCNT1, ZFAT, RASSF3, AKAP9, CASP1, PXDN, NETO2, VSTM2B, CORO1A, ADAM22, MTPN,
BZW2, CLCN2, TMEM114, ZDHHC22, RBMS3, KIF17, ARHGEF2, GRIK2, COPS7B, VTI1B, LCE3D, BMP7, ZBTB17, BTBD17, BRD8, GSTM5, PLA2G4B, PDPK2P, KCNAB2, DLGAP3, SEC14L3, RFX4, NTRK2, COL20A1, MIR138-2,
PI4KA, NAT14, GABRG3, ABI2, EFHD2, GPR88, RAB36, PPM1F, ATP1B2, DDN, YJEFN3, PPP1R7, ANKS1B, HPCAL4, HPS4, ATXN1, SYNPO, CYP2A6, HSD3B2, RABL6, CX3CL1, DNAH1, TLNRD1, GSTM2, KBTBD11,
RXRG, NRP2, GPRIN3, IL18R1, RAP2B, ATP6V1C2, CRIP2, PPP1R3C, LIX1, GABRA4, PTCD1, PDYN, INF2, ECEL1, FOXN2, SPTBN1, ABCB9, TRPC3, DMTN, SEMA6D, CBFA2T3, SKI, DUSP7, ABLIM2, MEI1,
DPY19L1, GRIK5, TMEM94, HS3ST1, NDNF, RPS6KA3, CELF1, RAP1GAP, CPED1, NLGN1, BRINP1, PPP2CA, EPHB3, ABHD17A, MYCN, MAPK1, CADM2, RBM34, AKAP5, RND2, OTOF, OSMR, PPP3CA, PURB, NRGN,
RAB3D, SEPTIN3, TTC38, BOLA2, MAP1A, SCN4B, KCTD1, ANKRD33B, EPHA10, IPPK, ST3GAL2, PRELID3A, TPPP, PMEPA1, LMO4, TRMT6, HNRNPDL, TMPRSS2, DUSP1, ZBTB8A, JSRP1, RASD2, MEF2C, ACTN2, UNC5B,
RORB, MAPRE2, RAB6B, RASL10B, TANC2, VIP, KCNK4, TAMALIN, DYM, SCYL3, COL6A1, PUF60, CD72, APC, ARFIP2, SORT1, SLC7A14, DNPEP, AJM1, NHSL2, CLIP4, TNS1, TSPAN7, FHOD1, TMEM132A,
GFUS, GAS7, KCTD4, DDAH1, LDHD, ATP1A1, TESC, GFRA2, PSG9, ZNRF1, INPP5J, ATP1A2, ABCC8, DDIT3, ABHD1, LOXL4, NPAS2, CCL25, PACSIN2, SELENOI, MEAK7, OLFM1, SLC16A4, CEACAM6, TRAIP,
PDPK1, CYP2A13, TMEM164, SIDT1, MCHR1, NEFM, JUNB, TMEM121B, MYO18A, CCND2, DNAJC2, SRPK1, B3GNT2, HMGCS1, KCNQ5, ZDHHC14, FAM163B, KCNH5, DGKB, ARMC9, LRRC4C, PPP1CB, FLRT3, RIC8B, MBTPS1,
STRN, NEUROD2, AK5, DMKN, USP7, FFAR2, PPP1R12C, SLC1A3, GPT, KCNMA1, SCN2B, AGO4, DCAF17, ENPP4, ADCY9, TENM2, CLTC, DIRAS1, CDK16, NUDT18, MLLT6, PLEC, SFSWAP, OSBP2, ADCY1,
CCL27, LCE3B, TAC3, AGAP1, MAPKAPK3, AMY2B, ARHGAP20, DDX11, KDR, GPAT2, TRIB3, PPP1R16B, NECAB1, PPP1R3G, GPR68, TCF7, CSNK2A1, PRAG1, PBX2, SNTG2, CDK19, ST3GAL5, SLC8A2, CCKBR, ZBTB7A,
NRP1, NAT8, PRKCB, ATP8B2, IQCJ-SCHIP1, MAL, CCNB2, CTTNBP2, CACNA1C, MICAL2, IGSF9B, SHKBP1, KIAA0753, CES5A, CLTB, RHOBTB2, EPAS1, SOCS7, NTNG1, GPR12, GRID1, MAST3, PSG3, ARK2C, ADHFE1,
DCXR, GLI3, WNT4, PLCXD1, SMPD3, GSTA3, PGAM2, NUP35, PFKP, TBXT, HSD3B1, RSPO2, ACO2, CIART, ARHGEF7, GRM4, SORCS3, TMEFF1, SYT12, SUN2, DAGLA, METRN, BNIP5, UHRF1, HES5,
ZBTB47, KCTD17, NDST1, SEMA7A, TMPO, CRYBG3, SOX12, AMY1C, UGGT1, KLK6, RBCK1, TEF, CD4, RAMP3, ARL15, ARL4D, NR2F6, RPS6KA5, FKBP2, GDPD5, ZBTB10, COL4A1, ANKRD50, DHRS3, SLC9A1,
SLC25A23, PHF24, NRCAM, TLE2, RAB40AL, KCNK1, STXBP5L, KLHDC4, RBP4, SLC41A1, NAP1L1, CEBPA, GDF1, SYT9, ACTN1, GRK5, B4GALT2, ANKRA2, GNG7, CTXND1, SIPA1L1, SAMD1, PPP3CB, MARCHF4, PPP1R1B,
NRIP1, TCAF1, LY6E, CELSR2, GPR158, UGT3A1, CXXC5, RGS2, HECW2, HTR4, CLDN5, RBM25, BCOR, DLK2, CREG2, GPR146, KRT222, DMPK, PHKA2, FANCB, MELTF, XKR8, ZNF706, CHN1, TECPR1,
NDOR1, PSD3, CNKSR2, IGHM, MPP7, MMP17, CHST2, NXPH1, MBP, NEXN, RASGRF2, ANKS3, NHP2, CPLX2, SSBP4, SPATA13, NCAN, SNPH, IQSEC2, TDRP, SLC35F3, SMIM7, KCNV1, DNMT3A, RIMS3,
TMEM132D, ASPHD1, CDK10, RNF8, FRMPD3, JUN, MMP24, DISP2, OTULINL, ARID3B, CYP2D7, GSTA2, MOCOS, CAMKV, SNAPC4, RILPL1, RFLNB, SSBP3, CHST15, PRRT3, MYH7B, CA11, CDK5R2, LRRC8B, NOL4L,
FAM156B, CACNA1A, GPX3, NEURL1, NREP, KLF10, CARNS1, CRABP2, BCL2, SPATA2L, TMEM132C, CRHBP, DKKL1, DLG2, PTCH2, TIAL1, MGAT4B, KIFC2, GADD45G, TMEM191C, KIF1C, KLF4, ADAMTS15, SOWAHB, ANGEL2,
SCRN3, LRIG1, NIN, MFSD2A, LYRM4, CD164L2, TTC19, CFP, FAM131A, RASGRP2, MLLT10, SORCS1, ETNK1, FBLN5, YKT6, SEPTIN11, RSPH10B, SH3RF2, TRMT61A, FUT9, KIT, NFIC, EIF2D, ABI3BP, ASB11,
ARHGAP33, VWA1, CCNG2, ARHGAP4, ARHGEF15, RBFOX3, FOS, LSM11, HMGCR, RCN1, TMEM151B, SFXN1, RTN4RL1, CPNE6, FADS1, BCAN, HPCAL1, CALM1, SRRM3, ZNF365, SLC30A3, SHISA2, VASH1, PORCN, KAZN,
COX6A2, TPM2, PRKCA, TTLL3, SLC37A4, MICALL1, ST8SIA2, NOMO2, SPTBN2, CTSB, RAD54B, WSCD2, C1QTNF12, AMY1A, BAALC, MT2A, LMO2, SETDB1, BRSK1, DEPTOR, SYT7, TNIK, ADAMTS3, SCHIP1, KCTD15,
NGEF, CCM2, CINP, COPG1, DDX11L8, JAG1, THEM6, STX8, SORL1, FZD3, C2CD2L, EPHA4, LIMD2, RAB11B, IL11RA, HAVCR1, CYSTM1, PTPRZ1, ESAM, PTPRD, BLVRB, ELMOD1, KCNH3, JPH3, SSBP2,
GRM2, AGAP3, SIRT7, SOCS5, OGFRL1, PLCB1, GABRD, NAV1, PHKG1, SLCO1A2, PRR18, HPS1, FANCD2, FN1, DHCR7, RNF166, ADAM23, HRH3, FOXO3, MTTP, CBR3, PDGFA, SNTB2, GAS2L1, LEMD1,
HBA1, EMP2, MXD4, THBS3, UCP2, NR4A1, PLPP3, CCDC80, TTL, FIBCD1, SDF4, MAFG, PARVB, SRGAP2, EVA1A, GJA1, TMEM176A, PTHLH, LZTS3, DNAI4, FBXW8, RFC5, KCNA4, PARS2, FNBP1L,
GLRX2, ARHGEF9, KCNQ2, CAMK4, LMTK2, CA7, ERF, IGFLR1, CYP2D6, PACSIN1, FASN, FA2H, ALK, PIP5K1C, RGS7, UVSSA, KANK3, LRRC71, JOSD1, DUSP14, KLHL40, CACNB1, GADD45B, TAFA5, PDZD2,
RAB40B, RBM33, ABHD14A, PLAT, NAB2, CCL28, SLC8A3, NRTN, CTNND2, CDK5R1, PSTPIP2, MVD, IL18, CCNYL1, PER3, SUGP2, ZNF467, HBEGF, SYNE1, PIP5KL1, BMP2, MAN1C1, FAM156A, DUSP18, AHNAK,
NKTR, POP1, MADD, PENK, SCART1, DLGAP1, MYO5B, NTM, INTS6L, UGT3A2, TUB, KCNC1, DCLK1, PAQR9, SHCBP1L, ATP6V1E1, SLC24A2, BRK1, CCDC74A, AREL1, RNF112, OSBPL3, EML2, KIF5C, JCAD,
ARHGAP31, FRRS1L, CNIH2, STK32A, LCE3E, NPAS1, KCNF1, CCNYL3, NUMA1, RYR3, GMEB1, MAS1, PPFIA4, RASGEF1C, FAM107A, ATP6V1H, HELQ
